Organism: Homo sapiens
Source: Harmonizome dataset Carcinogenome Chemical Perturbation Carcinogenicity Signatures
Set type: small molecule perturbation
Association: gene-small molecule perturbation associations by differential expression of gene following small molecule perturbation
Measurement: gene expression by L1000 assay

Increased expression (55):
- NUDT9 (nudix hydrolase 9)
- RPP38 (ribonuclease P/MRP subunit p38)
- UBQLN2 (ubiquilin 2)
- AMDHD2 (amidohydrolase domain containing 2)
- PPARG (peroxisome proliferator activated receptor gamma)
- LYN (LYN proto-oncogene, Src family tyrosine kinase)
- MOK (MOK protein kinase)
- BACE2 (beta-secretase 2)
- ST3GAL5 (ST3 beta-galactoside alpha-2,3-sialyltransferase 5)
- HOXA10 (homeobox A10)
- CHN1 (chimerin 1)
- CASP2 (caspase 2)
- NUP133 (nucleoporin 133)
- CDPF1 (cysteine rich DPF motif domain containing 1)
- SUPV3L1 (Suv3 like RNA helicase)
- TXNRD1 (thioredoxin reductase 1)
- CYCS (cytochrome c, somatic)
- CHMP6 (charged multivesicular body protein 6)
- RXYLT1 (ribitol xylosyltransferase 1)
- DYNLT3 (dynein light chain Tctex-type 3)
- ZFP36 (ZFP36 zinc finger CCCH-type)
- SSBP2 (single stranded DNA binding protein 2)
- UGDH (UDP-glucose 6-dehydrogenase)
- ABCB6 (ATP binding cassette subfamily B member 6 (LAN blood group))
- STXBP2 (syntaxin binding protein 2)
- GRWD1 (glutamate rich WD repeat containing 1)
- URB2 (URB2 ribosome biogenesis homolog)
- POLR2K (RNA polymerase II, I and III subunit K)
- MTERF3 (mitochondrial transcription termination factor 3)
- SCYL3 (SCY1 like pseudokinase 3)
- NMU (neuromedin U)
- RRS1 (regulator of ribosome synthesis 1)
- TXNL4B (thioredoxin like 4B)
- BIRC2 (baculoviral IAP repeat containing 2)
- LOC122526780 (uncharacterized LOC122526780)
- HMOX1 (heme oxygenase 1)
- TBP (TATA-box binding protein)
- PPIF (peptidylprolyl isomerase F)
- MAPKAPK5 (MAPK activated protein kinase 5)
- DYRK3 (dual specificity tyrosine phosphorylation regulated kinase 3)
- SMARCD2 (SWI/SNF related BAF chromatin remodeling complex subunit D2)
- TBK1 (TANK binding kinase 1)
- ABHD4 (abhydrolase domain containing 4, N-acyl phospholipase B)
- RAB9A (RAB9A, member RAS oncogene family)
- MTPAP (mitochondrial poly(A) polymerase)
- TMEM101 (transmembrane protein 101)
- KEAP1 (kelch like ECH associated protein 1)
- NUTF2 (nuclear transport factor 2)
- TOMM40 (translocase of outer mitochondrial membrane 40)
- CUL1 (cullin 1)
- RIOX2 (ribosomal oxygenase 2)
- SFTPB (surfactant protein B)
- GMEB1 (glucocorticoid modulatory element binding protein 1)
- IKZF1 (IKAROS family zinc finger 1)
- WDR3 (WD repeat domain 3)

Decreased expression (33):
- ALDH1A1 (aldehyde dehydrogenase 1 family member A1)
- DNAJB1 (DnaJ heat shock protein family (Hsp40) member B1)
- DCK (deoxycytidine kinase)
- ARID5B (AT-rich interaction domain 5B)
- HLA-DMA (major histocompatibility complex, class II, DM alpha)
- NR2F6 (nuclear receptor subfamily 2 group F member 6)
- CCNB2 (cyclin B2)
- MAPK13 (mitogen-activated protein kinase 13)
- PKIG (cAMP-dependent protein kinase inhibitor gamma)
- HSPA8 (heat shock protein family A (Hsp70) member 8)
- PSMD10 (proteasome 26S subunit, non-ATPase 10)
- ST6GALNAC2 (ST6 N-acetylgalactosaminide alpha-2,6-sialyltransferase 2)
- MAP7 (microtubule associated protein 7)
- RNF167 (ring finger protein 167)
- CCNB1 (cyclin B1)
- YTHDF1 (YTH N6-methyladenosine RNA binding protein F1)
- OXA1L (OXA1L mitochondrial inner membrane insertase)
- TXNDC9 (thioredoxin domain containing 9)
- S100A4 (S100 calcium binding protein A4)
- LSM5 (LSM5 homolog, U6 small nuclear RNA and mRNA degradation associated)
- RRP12 (ribosomal RNA processing 12 homolog)
- AZGP1 (alpha-2-glycoprotein 1, zinc-binding)
- CLIC4 (CLIC family member 4)
- DUSP2 (dual specificity phosphatase 2)
- ZW10 (zw10 kinetochore protein)
- NRIP1 (nuclear receptor interacting protein 1)
- MEIS1 (Meis homeobox 1)
- LASP1 (LIM and SH3 protein 1)
- YPEL5 (yippee like 5)
- HSPA6 (heat shock protein family A (Hsp70) member 6)
- CCNH (cyclin H)
- CASP7 (caspase 7)
- FHL2 (four and a half LIM domains 2)

Gene list: CRCGN008_HEPG2_24H:D13
o-nitrosotoluene 40.8 um perturbation at 24 h in HEPG2 (Carcinogenome)
